Organism: Homo sapiens
Source: BioGRID ORCS
Library: Avana (CRISPRn, knockout, Cas9)
Format: Pool, negative selection
Genes scored: 17670
Analysis: CERES
Hit criterion: Score.2 (FDR) < 0.05
Study: Meyers RM (2017), PMID 29083409

Hits (2208):
WEE1, PSMB3, PSMA6, CCT3, RAN, SNRNP200, PSMA1, SS18L2, SNRPD1, RPL37, POLR2L, KPNB1, PAFAH1B1, DBR1, PHF5A, CDC123, PSMA3, RPS20, SARS1, RPS11, RUVBL1, POLR3A, EIF2S1, PRPF8, TXNL4A,
RPL12, SYS1, RPS9, BUB3, LSM2, YRDC, RPL18, XPO1, PRELID1, MED11, RBM22, LUC7L3, NIP7, PSMD14, YARS1, MYC, TARS1, CDK1, PSMD7, ANKLE2, SPC24, SNRPF, KIF11, PRPF19, KARS1,
DDB1, COPA, WDR82, PSMA2, SNW1, TRAPPC4, GINS2, TSR1, CDK7, CCT4, CDC5L, POLR2J, SF3B3, RPS29, EEF2, ATP6V0C, PRPF31, MMS22L, SMU1, BUD31, RPL23, CDC16, POLR2E, ATP6V1F, ETF1,
MTBP, VCP, RPP21, XAB2, RPS6, SF3A1, COPB1, PPWD1, RPA1, UTP4, RNGTT, CDC45, DONSON, DTYMK, TBC1D3C, ANAPC11, SDE2, DNM2, ATP6V1B2, DDX56, VPS25, DPAGT1, CHAF1B, ATP6V1A, CDAN1,
POLR1C, CLTC, BRF2, RPL27, EIF3A, DHX37, LTO1, GUK1, PSMA5, CENPW, KIF18A, POLR2B, POLR2I, TRAPPC1, MAK16, SUPT6H, GPN1, SRSF2, RACK1, NEDD1, AARS1, SF1, FARSB, CFLAR, RPL9,
FAU, NOC3L, ZPR1, AIRIM, MED30, ESPL1, SNRPA1, RNPC3, NCBP2, SRSF3, WDR18, ATP1A1, NUDT21, TRMT112, HSPA9, LRR1, RUVBL2, POLR2A, SEPHS2, RPL5, EIF5, PCNA, PPP2R1A, INTS11, NARS1,
RPL4, RPAIN, EXOSC8, PELP1, CDCA8, PUF60, SNRPE, NUP93, DHX8, TRAPPC3, CHEK1, TRRAP, EIF4A1, DNAJC17, XRCC6, POLR3H, MASTL, ACTL6A, ATP6V0B, BIRC5, AURKB, POP5, CHMP2A, CDC27, SLU7,
ZMAT2, CARS1, DHX33, CDK9, RPS13, PDRG1, MED8, RPL10A, ISCU, UTP15, DYNLRB1, BUD23, ECD, DUT, TUBB, RPL11, CLNS1A, SNAPC1, MTREX, RFC2, BUB1B, POLD3, NEDD8, CDC20, COPB2,
MED17, RPL14, RPL24, TAF6, NUF2, TOP2A, TAF5, LSM8, CDC23, MYB, RRP12, RRM1, SF3B5, CPSF4, HNRNPK, RPS24, POLR1A, RPS16, NSF, COPS6, DDX49, CHMP6, UBTF, GPN2, ARL2,
NELFB, RRM2, PSMA7, HINFP, RPL7, PCF11, PDCD11, TXN, UBL5, PRPF38A, RAD21, CWC22, ECT2, POLE, TRNT1, PRMT1, POLR2D, CCT2, PMF1, RSL24D1, NOP10, SNRPB, GINS1, GTF2B, PRIM1,
DDX41, ATP2A2, WDR43, RPS15A, SF3B4, PFDN2, RPS19, DYNC1I2, INTS3, WDR12, NCAPG, SBNO1, ALG11, EIF3I, KIN, SRP54, INTS9, RABGGTB, WDR74, TAF1C, CIAO3, ARCN1, SNAPC3, DNAJC9, PRELID3B,
SMC2, USP36, IARS2, PABPC1, TUT1, ADSL, WDR55, TUBGCP2, TCP1, CSNK2B, MTOR, NFS1, DDX54, DDX55, DYNC1H1, SMG6, OSGEP, SF3A2, METTL16, UFD1, YKT6, RPA3, POLD1, CENPN, TONSL,
DDX10, EIF1AD, HNRNPH1, DHDDS, EIF3E, RPLP0, POLR3K, U2AF2, URB1, PPIL1, FBL, CSE1L, SFPQ, PLK1, TOMM22, NDC80, YJU2, RABGGTA, DTL, ANAPC4, MED4, DDX47, CDC7, ATP6V1G1, CDT1,
POLR2C, RPS18, PWP2, SAP30BP, PSMD6, TIMELESS, RFC3, PSMD4, SRSF7, SPOUT1, SEC61A1, IMP4, EIF2B3, SMC3, POLE2, NMD3, GTPBP4, VPS41, SNRNP70, TRIAP1, IARS1, PRC1, PSMB4, PSMA4, SEH1L,
SEC13, UTP20, KIF23, RCC1, SNU13, TTC27, FEN1, VARS1, ANAPC2, TPX2, NOP56, PMPCB, HSPA5, EXOSC6, COPS5, POLR3F, RPP30, NPLOC4, NCBP1, NUS1, CTCF, TFRC, CDC40, RAE1, CKAP5,
CENPK, AURKA, NIFK, WDR75, LETM1, RPL8, PSMD13, RPS3, CLP1, PRPF6, U2AF1, GGPS1, PPP1R12A, PAK1IP1, CPSF1, MCM5, LSM7, THOC7, COPG1, HEATR1, CPSF2, ZNHIT2, TANGO6, BRIX1, SBDS,
SOD1, WDR77, POLR2G, GEMIN5, CENATAC, WBP11, SNAPC5, RPLP2, ALG2, ELOB, SRSF11, COPS3, CHD4, MNAT1, IRF4, GINS3, BYSL, PSMC5, RPF2, EPRS1, RPP40, SNRNP25, AFG2B, FCF1, EIF5A,
EEF1A1, EIF3CL, SLC7A6OS, MCM2, RACGAP1, SMG5, RBM39, HYOU1, NOL10, WNK1, TBCC, CNOT1, RPL27A, CPSF3, GTF2A2, CSTF1, RPL31, MED1, ATP6V1E1, HNRNPC, RBM25, GMPS, SSU72, CCND3, NOP2,
RPS17, PPP2CA, FNTB, QARS1, TAMM41, PSMB2, PLK4, WDR1, POLR2K, LYRM4, HARS1, ZNF830, ORC6, NRF1, SNAP23, DHX15, PAXBP1, TRPM7, TINF2, CHMP5, UBE2N, POLR3B, ZWINT, AP2M1, TBC1D3H,
TBCB, EIF2B2, XRN2, RAD9A, UPF2, GNL2, ARMC7, PSMG4, TICRR, ELP3, HAUS5, HAUS1, CRNKL1, SPC25, SF3B1, PPP6C, IK, RPS27A, HMGCS1, PPP1R10, SUPT5H, RPL18A, PSMC3, VHL, UBA2,
POLR1B, LONP1, ARFRP1, SRBD1, PSMD11, PMPCA, SUPV3L1, ELP5, MIS12, SRP14, DSN1, TIMM10, SNRPC, PCBP1, GTF2E1, SNRPD2, UBE2M, CIAO1, COPE, NOP16, MCM7, GBF1, CFAP298, RBM8A, DAD1,
HSPD1, CFL1, RPS14, CRCP, MVK, ATP1B3, PKMYT1, EIF3M, MED6, NUTF2, CHMP4B, PHB1, VPS18, ZBTB11, UTP3, RPN1, IMP3, NOP58, SNRPG, POLR1F, TNPO3, CHMP3, RPL7A, PSMC2, RPL19,
MARS1, PRPF38B, RPL38, SACM1L, CWF19L2, NMNAT1, TAF7, NMT1, RPL17, RPL26, RPS28, BMS1, INTS4, RPL35, PRMT5, UROD, PHB2, PELO, EXOSC2, TBCD, SMARCB1, MED22, DDX24, PPAN, SF3A3,
BRD4, SEM1, GTF3A, RPS3A, MIOS, SNAPC2, TOP3A, EIF3D, EFTUD2, RPL13, NUP88, PCBP2, NVL, GARS1, MDN1, SDHD, CINP, SNRPD3, RNMT, IPO13, RMP64, ISY1, EP300, SAP18, GRB2,
YJU2B, SCFD1, PSMD1, DMAP1, TRAPPC5, ESS2, PFDN6, MED9, BANF1, SNRNP35, EXOSC4, SUGP1, HSPE1, RPL32, EIF4A3, SMN2, EXOSC5, PPP4C, PSMC6, KAT8, INTS5, CNOT3, ZMAT5, WARS1, UMPS,
SMNDC1, ROMO1, EXOSC3, RPP14, RPS23, MCM4, TTI1, RPAP1, TUBG1, PSMD3, STAT3, MIS18BP1, RPL3, NOL9, WDR3, NUP205, CSTF3, XPO5, HNRNPM, RBM14, BUD13, NPAT, RPS8, MED7, TTI2,
CCT8, CEP192, RPS12, EIF3B, NLE1, SDHB, ELP6, SHQ1, SNRNP27, ZC3H8, ESF1, GPS1, IPO11, PI4KA, TAF8, NSA2, ERH, YARS2, RPAP2, UPF1, GSPT1, DPH3, GMPPB, EBNA1BP2, SRP72,
CHCHD4, PFN1, PSTK, GINS4, U2SURP, PAM16, POLR2F, MAD2L1, SNRNP40, CNIH4, RIC1, KANSL3, MMS19, RPA2, DCTN5, NUP133, NACA, BORA, NOC4L, RPS27, HAUS6, TRAIP, SAE1, CCNH, VPS33A,
TXNRD1, PES1, ABCE1, RPS25, AHCY, TRAPPC8, DDX42, SUPT16H, RIOK2, NOP14, TRAPPC11, EIF3G, SRSF1, RPTOR, NHP2, DARS1, NRDE2, MIS18A, PGD, SRRM1, PSMC1, RBBP5, LARS1, RRS1, WDR7,
CDC73, NAA15, SSRP1, INTS7, MAT2A, NCAPH, CACTIN, FOXD4, CTU2, POLA2, WDR24, SMG1, ELP1, EIF2B1, MED18, SPDL1, UBE2D3, POLD2, PTPN11, PPIL4, LSM6, RFC5, SART3, DNAJC11, KRI1,
NUP43, EP400, RPL37A, GRWD1, TADA1, SMC4, RBBP8, GTF2E2, RPS5, IPO7, XRCC5, PSMD2, TMA16, COPZ1, RPL23A, AFG3L2, WDR5, VPS28, HNRNPU, ACTR2, RBM48, AHCTF1, AQR, GOSR2, TUBGCP4,
NUP62, CDC37, H2BC11, ARIH1, RPL36, PLRG1, MPHOSPH10, PRPF4, URI1, LTV1, INCENP, CHERP, MAU2, RASA2, STRAP, GNB1L, CCT5, RANGAP1, USPL1, SASS6, TBCA, CEBPZ, POLR1E, DCTN6, H3C15,
RFK, USP5, MLST8, GRPEL1, EEFSEC, SF3B2, ILF3, RBM17, UBAP1, SEC61G, TSEN54, TIMM13, TAF1D, NDE1, RPL15, GPN3, DHFR, POLR1H, INTS1, STX5, CTPS1, NAA50, BAP1, URM1, ACTR8,
CIAO2B, PTPN1, CDC6, RBMXL1, MRPL21, MED21, SNIP1, CHORDC1, GPX4, PSMD12, ATR, RBM28, PSMG3, RAD17, MARS2, PNPT1, KAT5, GAPDH, POLR2H, EIF3H, NOL6, HAUS3, COG3, PHAX, ASPM,
RTCB, NCAPD2, NPM1, TUBGCP5, MAGOH, NRBP1, SEPSECS, SOS1, STUB1, OIP5, MTPAP, PAICS, RSL1D1, NAPA, PPP1R8, PTPN23, MOCS3, SMG7, COPS4, EIF6, BRF1, TAF2, VIRMA, RRN3, ALDH18A1,
MCM6, KTI12, RIOK1, CHAF1A, TOPBP1, TOMM40, NFRKB, ZRANB2, NUP85, MYBBP1A, THOC1, CTDP1, MED10, LAMTOR3, TTK, BRD2, SMARCE1, RPS21, CMPK1, ATP6V1D, NOB1, FAF2, ZNF207, EEF1G, LSM5,
CTR9, THOC3, NDOR1, CCNA2, RBBP6, ACTR6, NAA25, LSM3, THOC5, ANAPC15, TSEN34, CENPA, PPIE, CYCS, CCT6A, MED26, TFIP11, RTF2, EXOSC7, ATP6V1C1, FBXO42, VMP1, ERCC2, ELAC2, CCDC174,
CUL2, TARDBP, TMED7, ANAPC5, DDX21, RPL34, MRTO4, MSTO1, DICER1, SRFBP1, GTF2H4, TIPIN, CCNK, TIMCC, TAF10, CCDC6, GNL3, DDX51, USP8, EIF4E, SLC39A7, HNRNPL, CRLS1, DIS3, COPS2,
RTTN, METTL14, RRAGC, VPS13D, KIF20A, HMGCR, ALG14, ACTR10, ANLN, CIAPIN1, MED19, GEMIN6, CMTR1, RRP15, CDK4, PCYT1A, PSMB1, TSPYL5, MFN2, SDHC, NAT10, CEPT1, FARSA, PSMG2, CENPH,
AFG2A, NOTCH2NLA, SRPRA, VPS54, TOMM20, RCL1, SYMPK, COX7C, PPP2R3C, RPS15, PREB, JTB, TEX10, ATP5F1C, TMEM258, NFYB, MFAP1, ADAR, SLC7A1, CUL1, SLC7A5, AKIRIN2, YEATS4, PFAS, IKZF1,
DHX9, CENPT, RFC4, AP2S1, CAPZB, RPP38, MAD2L2, CCDC86, NOL12, SDHA, FIP1L1, EIF4G1, PWP1, PPRC1, PDPK1, GTF2H1, YAE1, RPN2, WDR70, ZNF559, JAZF1, NUP214, LENG8, PPAT, XRN1,
MCM3AP, PPIL2, TAF5L, KRR1, TXNL4B, SNAPC4, PABPN1, SF3B6, MCL1, SNF8, MRPL33, LAMTOR2, ABCF1, AGAP6, EIF1, EXOSC10, LSG1, EFL1, UTP18, SPCS3, STIL, CLSPN, PRKRA, MRPL12, RRAGA,
ST20-MTHFS, RPF1, PPP1R15B, NXF1, COPS8, TAF1B, UQCRFS1, SPCS2, GEMIN4, NUP160, PRPF18, CNOT9, ELP2, PPP1R11, DHODH, SRP68, DCTN3, TPRKB, UTP23, BANP, COQ4, ANAPC1, LSM4, HJURP, SPRTN,
SLC4A7, KNL1, ILF2, UTP11, INTS14, POLR3C, PTPN2, DHPS, MRPL38, TCOF1, RGP1, EMC3, DOHH, TOP1, ATP5F1E, NAMPT, NOL11, PCID2, PSMD8, SKA3, RBBP4, LAMTOR4, NAA20, UQCRC2, PKM,
UBA52, DDX27, MEPCE, BCL6, PSMC4, ANAPC13, SENP6, TERF2, TRA2B, DCTN2, MBNL1, LSM11, MRPL45, RPL6, RMI1, TACC3, NELFA, RAD51, DDX18, PNISR, TIMM44, AAMP, MED20, SEC16A, RPLP1,
GTF2A1, GART, DDOST, GOLGA6A, CCNB1, RTRAF, SETD1A, NSMCE3, VPS51, MRPL57, METTL3, ADSS2, SRP19, TMED2, CUL3, RPS7, POP7, METAP2, SUPT4H1, SARS2, TSG101, TELO2, SREK1, FBXO5, NBPF3,
NUMA1, SYF2, HAUS4, NDUFS5, H2BC14, INTS8, CDK11A, PPP1R7, TAF6L, PAF1, MRPL53, HSPE1-MOB4, UBE2L3, IFITM3, MVD, POLR3E, FAM86B1, TP53RK, HARS2, KIF14, SLC1A5, MRPL43, UBR4, RFT1, YY1,
MED31, PGS1, NUP98, TUBGCP3, ORC1, EXOSC9, GTF3C6, PNN, MRPL14, POTEG, RGPD6, FOSL2, DDX23, RBM19, PSMG1, TPR, NUP107, PYROXD1, PNO1, ZNF492, ELL, PRPF40A, PPP1CB, EWSR1, ATP5F1D,
PRDM10, H2AC20, PPA1, INTS10, BCLAF1, CCDC59, MED29, PFDN1, SUPT20H, SMC5, NPEPPS, NUP155, ING3, RRP1, DDX5, PTPA, FADD, TUBA1B, SGF29, DIMT1, TIMM9, STX18, GABPA, TTC1, MRPS22,
ZC3H18, REV3L, PSMB7, SOD2, DDX59, PTPMT1, NFYC, IMPDH2, ZNHIT3, PIK3C3, RBIS, CTNNBL1, NUDT4, PTCD3, OGDH, SRRT, NSL1, WDHD1, LENG1, TAF3, NKAPD1, CCNT1, TRAF3, POP1, NELFCD,
CFDP1, NOP53, DNAJA3, RARS1, RBAK-RBAKDN, RARS2, MRPL18, H2BC13, NUBP1, HAX1, INO80, ATP6V1H, JUNB, MZT1, BDP1, ATIC, OTOP1, URB2, UROS, NSMCE1, WDR83, CEP43, HDAC3, SKP1, C9orf78,
RPAP3, ALG1, MRPL10, UBIAD1, SFSWAP, MCM10, TMX2, SNRNP48, TSEN2, NUP54, CAD, PPARGC1B, CRIPT, ARGLU1, RPL7L1, MRPS24, PRPF3, MRPL27, ZNF284, SIN3A, NOL8, SURF6, RPSA, UQCRB, ZNF676,
TBL3, RPL30, TRMT5, NOL7, HLA-C, COP1, MUS81, EIF2B4, EIF4G2, DDX6, GON4L, RRP7A, JMJD6, WAPL, CD2BP2, SP2, MYBL2, OR4F4, FAM32A, ADAT2, ERCC3, ZNG1B, BARD1, SLC25A3, TADA2B,
LAMTOR1, MRPS34, ISCA2, CYC1, DDX20, ZCRB1, RUMY2, NSMCE4A, MYH9, VMA12, GJA3, SMARCA4, KLC2, NAE1, ATG9A, WDR25, RPL36AL, SPDYE1, SH3GL1, FPGS, ZCCHC9, SRPRB, ATP5MF, FDXR, FDX1,
UTP25, ZW10, ZNF468, ATP5F1B, RPS2, SON, HEMK2, GGTLC2, PHF12, ICE1, MGAT1, TGS1, PDAP1, CHCHD1, PGAM1, TRAF2, H2BC4, NDUFB4, DROSHA, POLR1G, EIF3F, THG1L, MED28, GFM1, MRPS16,
SARNP, ISG20L2, VPS39, TADA3, MRPS21, SRSF10, ATRIP, MRPL16, WTAP, MRPS14, COG2, DDX52, INTS13, LIAS, MRPL39, CCT7, DLD, EIF2B5, FOXK1, DGCR8, WDR59, GALP, RSRC2, ARPC4, MRPS23,
MRPL4, AATF, ALYREF, SMARCD1, WDR46, RPL17-C18orf32, FMC1-LUC7L2, ATP5ME, ZFC3H1, RTF1, WDR33, GET3, CEP55, BUB1, TAF1A, SDAD1, MTA2, ALG1L1P, POLR3D, NOM1, ANKRD52, THAP1, ZNF574, PPP6R3, EXOC4,
HIRA, MRPL32, MRPS11, DENR, CWF19L1, WAC, ZNHIT6, H3C13, CEP131, SUMO2, LRRC37A3, CFAP20, GFPT1, SRCAP, DLST, UQCRQ, PPP1R2, DCAF15, TUBB8, MRPS5, EXOC3, MRPL34, TIMM23, UQCRC1, SKA1,
COX10, FLII, HMGN2, NOPCHAP1, UBE2I, ORC4, AARS2, SNRPB2, INTS15, SART1, RNF20, KRABD5, RPS19BP1, HSPA8, 729574, GCN1, BOP1, HAMP, COA5, GOLGA8K, RIPK1, MED24, ADRM1, KCMF1, EMC1,
TFPT, KDM2A, H2BC6, CBLL1, TUBGCP6, SBNO2, PDE4DIP, EMC7, NDUFA2, HYPK, CPSF6, VPS35, CTU1, ORC5, RAD51C, PAPOLA, DDX46, CCAR1, RBM33, DNAAF10, COX17, UBA3, NDUFAB1, FTSJ3, MRPS12,
NAA35, PIK3R4, FDPS, MRPL20, SGO1, EPN3, ELOC, SLC20A1, UTP6, PTBP1, SP110, BRCA1, RCOR1, WDR73, RNF40, LRPPRC, GPATCH1, SULT1E1, EGLN1, CLASRP, CENPC, SRP9, UQCRH, ZBTB7A, VPS26A,
HAUS8, ACIN1, TSFM, EIF3J, OR5K2, TNFAIP3, MRPL49, MRPS18B, AQP7, MED27, NFKB2, EIF3L, LSM10, KNTC1, AK6, RAB6A, RPL35A, RPL28, TAF12, TBL1XR1, GTF3C1, COX6C, BRD9, GTF2H2C, UBXN4,
MRPS7, SKIC8, FAM25G, CCNL1, COX5B, NOAZFP, IPO9, BCCIP, PDCD5, IPO5, RBSN, BCAS2, DHX16, HGS, NOC2L, BRCA2, ELP4, BTF3, CTDSPL2, INS, TBCE, STN1, EEF2KMT, DCTN4, GTF2F2,
SMARCA5, AGAP5, NDUFA6, CEP152, RAD1, DARS2, YEATS2, RNF14, IPPK, RNF4, ATF4, ACTR1A, NDUFS2, MST1, WASHC3, SEC61B, STT3B, YTHDC1, NSRP1, DPF2, PRRC2A, TARS2, YME1L1, CLPB, SEC63,
NUCB1, ORC3, MRPL9, MRPS6, SLC38A2, SAMM50, DIDO1, ZNG1E, YTHDF2, SLC3A2, TAF4, USF2, NDUFB8, PSME1, NSMCE2, NDUFAF3, ATP5F1A, PPA2, KEAP1, C19orf53, EPOP, PPP4R2, NIPBL, NDUFA11, DNMT1,
H2AC12, ZFP69B, TFAP4, GTF2H3, MCRS1, MRPL35, NAF1, EXOSC1, ACO2, IFITM2, MCM3, NUCLEOLIN, INTS2, WDR48, DNAJB6, ZNF335, MTHFD1, RANBP2, CEP85, DAP3, PDCD6, GTF3C4, OR1J1, ACTR3, THAP11,
VPS52, TXNDC17, HSF1, RORC, NUDCD3, TIMM22, HUS1, PDCD7, MED25, KRTAP4-2, LCE1C, DDX1, FXN, MRPS35, KRTAP5-7, PPIH, RNF19A, CDK5RAP2, TFB2M, MRPL15, CDC42, PRORP, MRPL55, NFIL3, GLRX3,
BLM, MRPL41, GAB2, PRPF39, OSBP, ARGFX, TIMM29, TUBE1, GOT2, FSAF1, CENPL, CSDE1, RAB7A, C1QBP, RPE, ASCC3, MCMBP, RPP25L, EIF4E2, ATP6V0D1, TSLIG1, HNRNPCL1, DHX35, GTF3C5, PITRM1,
CHKA, VPS29, COX5A, NDUFB6, RBM42, THAP12, UBALD2, FGF10, MAP3K7, NDUFS1, SDC1, RPUSD4, UNC50, ANAPC10, H2AC4, UBC, TMED8, NASP, TUBA1A, EPC2, VPS16, ZC3H7A, OR11H1, MRPL36, DNAAF5,
MRPS9, PCNT, TWNK, TICAM2, PPME1, H3-3A, INO80B, RPL13A, TFAM, ELAVL1, TSLIG3B, RINT1, NUDC, LIPT1, SPDYE2, SMC6, GAK, CKAP2L, CSNK1A1, NR2C2AP, VPS37A, CPAP, H2AC18, POLQ, GMNN,
FAM133B, GOLGA6L6, OPA1, MTG2, DDX19A, CDC26, MBTD1, TBC1D3B, ARPC3, EXOC5, STAT5A, GLE1, UFM1, HDAC1, MRPL13, TLN1, TTC4, TPT1, POLRMT, COG4, ANKRD20A2P, MRPS26, NDUFAF7, GTF3C3, GTF2H2,
VMA22, BPTF, DCPS, TAF13, GTF3C2, NOLC1, ATP5MG, STRN, SLC25A26, USP7, QRSL1, PARS2, TBP, H2BC18, OSTC, ZNF382, OGFR, RBX1, MRPL40, ABT1, MRE11, PPM1E, BET1, ZNF317, POGZ,
MRPL22, NDUFS8, ATXN7L3, H2AC13, TMED10, KANSL1, GABPB1, MRPL28, RCC1L, NSD1, FARS2, EAPP, MRPL17, RB1CC1, EARS2, HOXD13, CBFB, TPI1, ZNF442, ZNF407, NBAS, MYO1H, COQ2, BRPF1, MINDY1,
ZSCAN20, PDCD2, NBPF11, ZNF687, CWC27, UQCR10, RHOQ, MRPS30, FNBP4, PEDS1-UBE2V1, H2BC15, GABPB2, MRPL54, FBXW11, METAP1, EDC4, DPP9, SRF, NUBP2, ABHD13, PLA2G10, OR7D4, PPAN-P2RY11, DET1, NDUFB3,
PYM1, STARD7, CHGA, UCHL5, OR7A10, BRAP, MON2, GFER, NPIPA1, MICOS10, RICTOR, ASNSD1, MRPS10, KCNE2, FNTA, SYT1, ACTR1B, USP37, OR4K1, PDXDC1, RPIA, ARL8B, HSCB, KANSL2, EIF4B,
PIP5K1A, PGM3, LRRC37B, GATAD2A, RIF1, RPL41, PIGS, FLOT1, ZNHIT1, C8orf33, PSMB5, C1D, GRK2, ZNF728, CYP2A13, RPL29, CRX, NBEAL1, TRMT61A, NUP153, METTL1, H2BC21, USP39, CWC25, GSTT2B,
KBTBD2, SNUPN, RAD51D, EEF1B2, TMEM127, DPY19L2, WASHC4, MRGBP, TRMT10C, RPS10, LINC03124, PMM2, PSMB6, OR2T29, MSRB2, CTC1, ARRB1, EIF5AL1, ALG9, ZFP90, NDUFA13, NPB, COX15, UVRAG, ACOT12,
BICRA, HEATR3, COASY, ASB3, H4C15, EML2-AS1, TUBA1C, ZBTB17, LARS2, HECTD1, POTEI, LSM12, STON1-GTF2A1L, MRPL2, AZIN1, BNIP1, NDUFB7, MRPS18A, DYRK1A, MSRB1, PNKP, FCHO1, BCS1L, PFDN5, TCERG1,
ZNF254, CITED2, CYLD, DHX36, PIK3CA, COG6, DNM1L, ARMC6, INPP5K, COA6, ZNF253, ATP5PF, SCNM1, SPTLC1, SETD1B, SYT15, PRAMEF6, CPNE7, POP4, POT1, SETD2, UBA5, RNASEK, MTX2, TEN1,
CEP350, OR7A17, BLTP2, DNAJA1, CNN2, HSPA14, ETFB, NDUFA10, C19orf25, SLC35B1, DDX11, YWHAZ, KMT2C, NBPF15, MOG, WDR83OS, DPH6, UBALD1, MRPS27, OR2T3, TTC14, AHR, SNRPA, CPOX, POU5F1B,
OR2T5, SLBP, ERAL1, EMC4, H2AX, RHOA, DNAJC8, GRSF1, PSAT1, GOLGA6L1, UBR5, ELOF1, FH, HSD11B1L, ZNF763, EXOC2, PPY, ZNG1C, PRUNE1, CDCA5, HNRNPA1, DHX38, PPIA, SSBP1, DOLK,
ABHD11, BPNT1, COG1, MBD3L2, HMGB1, CHMP7, DNM1, MSI2, IKBKB, TRNAU1AP, PTCD1, ZNF816-ZNF321P, TEDC1, HIF1AN, TNNT2, AHCYL1, TIPRL, DCTN1, CNOT11, NDUFB10, ALDOA, MRPL44, NGDN, CEP295, KRTAP5-9,
SDHAF2, PFDN4, ACTR5, NOS1AP, TPP2, PLGLB2, MRPL48, IBA57, MRPS25, TMEM82, PSPC1, CDK2, DDX19B, PSG8, NDUFC2, POMP, RNF31, SUDS3, RANBP3, TLCD1, SPATA31A6, CIT, PRODH2, NDUFA8, LST1,
ATP5PB, ISCA1, SLC7A8, BRK1, SUCO, CRIPTO, AIP, EIF2S2, KLHL11, OR8D1, BRMS1, CYB5R4, RRP9, RPS6KA1, ATP5PO, AMD1, CDK12, GTF2F1, GNPNAT1, CHMP1A, EXOC7, SLMAP, FIBP, CEACAM5, SAP130,
CCDC9, SINHCAF, RTN2, CENPP, ANKRD36, NAA30, DNTTIP2, ZC3H11A, GPI, DLG1, SMARCC1, PI4KB, SERF2, VPS72, PRKRIP1, RNPS1, VARS2, NCAPG2, ITGB7, LIN52, HJV, BTF3L4, KXD1, TRIM49C, ZBTB35,
DPPA5, MRPS28, ZCWPW2, MTRNR2L8, RHBDF1, NHLRC2, H2BC3, VPS45, USE1, FASTKD5, DPY30, RAB11A, ZC3H4, STIMATE-MUSTN1, CNOT10, SLC9B1, CDC42SE1, MPHOSPH6, NDUFA5, RAB10, RNF123, EGLN2, ARID1A, SSB, NOP9,
OGA, CMIP, PCYT2, CEACAM16, LDLR, OR4N2, SELENOW, WASHC5, H2BC10, PET117, HTRA2, WSB1, RUNX2, ZFP69, NDUFA3, NAGLU, CEP135, SYVN1, CYB5B, RRP36, GGNBP2, POLG2, NELFE, SUPT7L, ZNF629,
DPM2, COX11, PTF1A, E4F1, TBC1D29P, ARPC2, NDUFB9, ENO1, CMKLR1, TUBD1, PGBDF, TAS2R10, HOXD11, WDR4, GSDMA, SLC25A10, ATXN10, TMEM240, MAX, IRF2BP1, GOLGA8N, ZBED11, KIFC1, ANP32E, ASF1B,
MRPL46, WBP1, KPNA6, VEZT, DNLZ, ANKRD49, ELOVL1, SELENOI

Screen: Cell-essential genes in Karpas-299
To identify gene hits at an FDR < 0.05, ORCS estimated FDRs for the CERES Avana dataset using customized gold-standard positive and negative sets of genes. The custom positive set included genes essential in at least 90% of cell lines in both the CERES Avana dataset (PMID:29083409) and the 10 lines included in Bertomeu et al. (PMID:29038160). The custom negative set included genes essential in zero cell lines from one of the two datasets and in <=10% of the other dataset.
Cells: Karpas-299 (T-lymphoma cell line)
Setup: Timecourse, 21 Days
Phenotype: cell proliferation
